LJP006 MDAMB231 24H-mitoxantrone-1.11
Homo sapiens, Enrichr library LINCS L1000 Chem Pert

Set type: genes differentially expressed after treatment with a drug or compound
Resource: https://clue.io/

Up-regulated or higher (86):
ADAMTS1, ADGRG2, ADH1B, APOLD1, AQP3, ATF3, BAMBI, CBR3, CCL4, CD200, CD36, CD48, CD52, CDKN1A, CPM, CXCL13, CYB5A, DBI, DSP, DUSP2, EGR1, EGR2, EGR3, EPHX1, FABP5,
FOSB, FUCA1, GADD45B, GAS1, GLRX, GUCY1B1, H2BC12, HCAR3, HES1, HEY1, HLA-DQA1, HLA-DQB1, HMGN5, HSD11B1, ICAM1, ID3, ID4, IGFBP3, IL1B, IL1R1, IL1RN, ITM2A, JAG1, JUNB, KCNJ2,
KRT17, LDB2, MCOLN1, MEF2C, MMP1, NR4A1, NR4A3, NTS, OLR1, PERP, PIK3R3, PLVAP, POLR2K, RARRES2, RGCC, S100A8, S100A9, SCGB1A1, SLPI, SMARCD2, SNAP25, SPON2, TBX3, TCF4, THAP11,
THY1, TIMP3, TMEM45A, TMSB15A, TSC22D3, TSPAN13, TSPAN7, UBL5, VWF, XIST, ZFP36

Down-regulated or lower (55):
- MACF1 (microtubule actin crosslinking factor 1)
- FLNB (filamin B)
- SLC7A1 (solute carrier family 7 member 1)
- AHNAK (AHNAK nucleoprotein)
- MGLL (monoglyceride lipase)
- CDCP1 (CUB domain containing protein 1)
- GMDS (GDP-mannose 4,6-dehydratase)
- UAP1 (UDP-N-acetylglucosamine pyrophosphorylase 1)
- AREG (amphiregulin)
- SMS (spermine synthase)
- ABR (ABR activator of RhoGEF and GTPase)
- ERLIN1 (ER lipid raft associated 1)
- CEP55 (centrosomal protein 55)
- TRAF3 (TNF receptor associated factor 3)
- FOSL1 (FOS like 1, AP-1 transcription factor subunit)
- DUSP3 (dual specificity phosphatase 3)
- ANKRD27 (ankyrin repeat domain 27)
- DPYD (dihydropyrimidine dehydrogenase)
- ANXA3 (annexin A3)
- PTX3 (pentraxin 3)
- SLC16A3 (solute carrier family 16 member 3)
- RGS10 (regulator of G protein signaling 10)
- CTSB (cathepsin B)
- IL32 (interleukin 32)
- ITGA6 (integrin subunit alpha 6)
- AXL (AXL receptor tyrosine kinase)
- MAP4K4 (mitogen-activated protein kinase kinase kinase kinase 4)
- TCN1 (transcobalamin 1)
- QDPR (quinoid dihydropteridine reductase)
- CCNA2 (cyclin A2)
- MELK (maternal embryonic leucine zipper kinase)
- EREG (epiregulin)
- MED13L (mediator complex subunit 13L)
- BNIP3 (BCL2 interacting protein 3)
- PRKCA (protein kinase C alpha)
- SMURF2 (SMAD specific E3 ubiquitin protein ligase 2)
- IMPDH2 (inosine monophosphate dehydrogenase 2)
- UGCG (UDP-glucose ceramide glucosyltransferase)
- AP2B1 (adaptor related protein complex 2 subunit beta 1)
- RGS4 (regulator of G protein signaling 4)
- AOC1 (amine oxidase copper containing 1)
- DERA (deoxyribose-phosphate aldolase)
- CCND1 (cyclin D1)
- EIF2S3 (eukaryotic translation initiation factor 2 subunit gamma)
- TFF1 (trefoil factor 1)
- NET1 (neuroepithelial cell transforming 1)
- LASP1 (LIM and SH3 protein 1)
- PAM (peptidylglycine alpha-amidating monooxygenase)
- MKI67 (marker of proliferation Ki-67)
- PODXL (podocalyxin like)
- USP7 (ubiquitin specific peptidase 7)
- XPO7 (exportin 7)
- TRAM2 (translocation associated membrane protein 2)
- PLAC8 (placenta associated 8)
- MICAL2 (microtubule associated monooxygenase, calponin and LIM domain containing 2)
